AC-19-TH24_1uM
Homo sapiens, Harmonizome dataset NIBR DRUG-seq U2OS MoA Box Gene Expression Profiles

Dose=1uM, Vigabatrin, GABA Aminotransferase Inhibitors targeting ABAT (Novartis, 5665)

Link: https://pubchem.ncbi.nlm.nih.gov/compound/5665
Set type: drug perturbation
Association: gene-drug perturbation associations by differential expression of gene following drug perturbation
Measurement: gene expression by RNA-seq

Increased expression (7):
C19orf33, RPL31, COLEC11, ELOB, M6PR, RHOG, RPL37
